Gene list: Erdafitinib _CFPAC-1
Species: Homo sapiens
Database: Harmonizome dataset Tahoe Therapeutics Tahoe 100M Perturbation Atlas
Description: Erdafitinib perturbation in CFPAC-1 cell line (Tahoe Therapeutics)
Set type: drug perturbation
Association: gene-drug perturbation associations by differential expression of gene following drug perturbation
Measurement: gene expression by RNA-seq

Increased expression (100):
SAMD4A, LAMB3, ZSWIM6, MCL1, ENO1, CP, SERPINA1, ATP1B1, SPTBN1, LDHA, HSP90AB1, NDRG1, FAM107B, HIVEP2, CFB, CXCL8, B2M, GBE1, MYH9, RPL37A, RPS12, DTNA, BIRC3, CSTB, APLP2,
EIF1, HNRNPA1, EGR1, LAMC2, GOLGB1, SLC2A1, RPL35A, SP100, SFTPA2, ERRFI1, IFI27, HSP90B1, EXT1, AKAP12, ABL2, EGFR, DOCK5, SGMS2, HNRNPC, SOD2, CFLAR, EFNA5, STAT1, ISG15, SYNE2,
ARIH1, MAML2, INTS6, CRIM1, CAMK1D, LCN2, NRG3, FNDC3B, FTH1, HDAC9, DSPP, RPS8, HERC4, SMAD3, RPS3, ABTB2, CSNK1A1, P4HA1, ASPH, KYNU, GRB10, PITPNC1, SQSTM1, NFKBIA, CATSPERB,
SEMA3C, PPP1R15A, NPM1, PHF3, HKDC1, NABP1, IFI6, ALCAM, COXFA4L3, GLS2, HLA-A, JUN, RPS17, HUWE1, PDIA6, BAZ1A, KTN1, TMED2, RPL23, HNRNPA2B1, SPSB1, PLOD2, SPTAN1, RACK1, NRIP1

Decreased expression (100):
- GAPDH (glyceraldehyde-3-phosphate dehydrogenase)
- MT1X (metallothionein 1X)
- ERO1A (endoplasmic reticulum oxidoreductase 1 alpha)
- NPEPPS (aminopeptidase puromycin sensitive)
- TMSB10 (thymosin beta 10)
- AHNAK (AHNAK nucleoprotein)
- PTMA (prothymosin alpha)
- MT2A (metallothionein 2A)
- SCD (stearoyl-CoA desaturase)
- MMP7 (matrix metallopeptidase 7)
- POTEF (POTE ankyrin domain family member F)
- HIF1A (hypoxia inducible factor 1 subunit alpha)
- ACTG1 (actin gamma 1)
- SEMA4B (semaphorin 4B)
- CD2AP (CD2 associated protein)
- RTN4 (reticulon 4)
- LY6E (lymphocyte antigen 6 family member E)
- WDR45B (WD repeat domain 45B)
- INPP4B (inositol polyphosphate-4-phosphatase type II B)
- PLAUR (plasminogen activator, urokinase receptor)
- GPRC5A (G protein-coupled receptor class C group 5 member A)
- FTL (ferritin light chain)
- FAM162A (family with sequence similarity 162 member A)
- RPS21 (ribosomal protein S21)
- MYOF (myoferlin)
- NUCKS1 (nuclear casein kinase and cyclin dependent kinase substrate 1)
- JUP (junction plakoglobin)
- NAMPT (nicotinamide phosphoribosyltransferase)
- CDCP1 (CUB domain containing protein 1)
- NT5C2 (5'-nucleotidase, cytosolic II)
- DSG2 (desmoglein 2)
- B4GALT5 (beta-1,4-galactosyltransferase 5)
- PFKP (phosphofructokinase, platelet)
- TOP2A (DNA topoisomerase II alpha)
- TM4SF1 (transmembrane 4 L six family member 1)
- ADAM9 (ADAM metallopeptidase domain 9)
- RRBP1 (ribosome binding protein 1)
- MACC1 (MET transcriptional regulator MACC1)
- WSB1 (WD repeat and SOCS box containing 1)
- CD47 (CD47 molecule)
- RNF149 (ring finger protein 149)
- STRN3 (striatin 3)
- AKAP13 (A-kinase anchoring protein 13)
- ZNF292 (zinc finger protein 292)
- RAB11FIP1 (RAB11 family interacting protein 1)
- NCKAP5 (NCK associated protein 5)
- MINDY2 (MINDY lysine 48 deubiquitinase 2)
- MAP1B (microtubule associated protein 1B)
- MIS18BP1 (MIS18 binding protein 1)
- KANSL1 (KAT8 regulatory NSL complex subunit 1)
- AP2B1 (adaptor related protein complex 2 subunit beta 1)
- CTNND1 (catenin delta 1)
- RPS23 (ribosomal protein S23)
- TSC22D2 (TSC22 domain family member 2)
- RBM39 (RNA binding motif protein 39)
- CCNI (cyclin I)
- ACTN4 (actinin alpha 4)
- LMNA (lamin A/C)
- ITGA6 (integrin subunit alpha 6)
- UBC (ubiquitin C)
- PTPN12 (protein tyrosine phosphatase non-receptor type 12)
- RBM25 (RNA binding motif protein 25)
- DEK (DEK proto-oncogene)
- SLC5A3 (solute carrier family 5 member 3)
- BMPR2 (bone morphogenetic protein receptor type 2)
- UBE2D3 (ubiquitin conjugating enzyme E2 D3)
- DHX15 (DEAH-box helicase 15)
- TAPBP (TAP binding protein)
- H1-0 (H1.0 linker histone)
- EMP1 (epithelial membrane protein 1)
- ITGB1 (integrin subunit beta 1)
- PTPN14 (protein tyrosine phosphatase non-receptor type 14)
- S100A6 (S100 calcium binding protein A6)
- MAP4K3 (mitogen-activated protein kinase kinase kinase kinase 3)
- NRP1 (neuropilin 1)
- BCL2L1 (BCL2 like 1)
- PLAU (plasminogen activator, urokinase)
- CCNL1 (cyclin L1)
- TUBB (tubulin beta class I)
- GPCPD1 (glycerophosphocholine phosphodiesterase 1)
- ABI1 (abl interactor 1)
- INSIG1 (insulin induced gene 1)
- EIF4A1 (eukaryotic translation initiation factor 4A1)
- OSMR (oncostatin M receptor)
- RLF (RLF zinc finger)
- RASA2 (RAS p21 protein activator 2)
- FERMT1 (FERM domain containing kindlin 1)
- ACBD3 (acyl-CoA binding domain containing 3)
- EHBP1 (EH domain binding protein 1)
- TANC2 (tetratricopeptide repeat, ankyrin repeat and coiled-coil containing 2)
- SREK1 (splicing regulatory glutamic acid and lysine rich protein 1)
- CSNK1E (casein kinase 1 epsilon)
- ZNF654 (zinc finger protein 654)
- FOSL1 (FOS like 1, AP-1 transcription factor subunit)
- CDC42BPB (CDC42 binding protein kinase beta)
- KMT2A (lysine methyltransferase 2A)
- PRR11 (proline rich 11)
- SVIL (supervillin)
- UBA6 (ubiquitin like modifier activating enzyme 6)
- DIAPH1 (diaphanous related formin 1)
